Organism: Homo sapiens
Source: Enrichr library LINCS L1000 Chem Pert Consensus Sigs
Set type: genes differentially expressed after treatment with a drug or compound
Resource: https://maayanlab.cloud/sigcom-lincs/#/Download

Up-regulated or higher (242):
TWF1, ADIRF, IFI30, ATMIN, SLC35G2, GOLGA8H, TIMP1, PIR, ZNF222, ISCU, ANXA2, RXYLT1, CIB1, CLP1, KYNU, KRT17, IFT25, LBH, BLCAP, DSP, S100A11, DUSP14, LEPR, ATP5F1E, TMEM45A,
ZNF586, TAP1, ATF5, FDXR, KRT13, PSMB9, ZNF211, TRAPPC3, CBR1, CASP8, LY96, NDUFA1, ALDH3A1, AGR2, ZNF304, SAMD9, BRD2, LGALS1, FABP4, PBX3, GRN, TRIM22, LTB, ENDOG, ZMAT3,
SLC39A6, TXN, CCL18, PRP4K, NKX3-1, VIM, AKR1C1, QPCT, CD8A, ABHD4, HLA-F, CAPG, ANXA1, GLA, COX8A, CXCL10, NELL2, NBR1, UBE3B, GNG11, APLP2, FASTKD5, COL7A1, AKR1C2, PPP1R3C,
S100A10, CXCL13, CROT, CYCS, GSDME, PSMB8, KRT6A, CST3, PERP, UBL5, TIMM8B, ANKRD49, PCTP, ACAD8, VAMP1, TNFAIP2, POLR2I, ACTA2, PDCD4, PTGES, DKK1, FUCA1, CLEC2B, MAOA, SUPT4H1,
RFX5, KHDC4, LSM5, MYD88, TBC1D9, IFT20, CXADR, AKR1B1, ID1, UBE2A, GSTM3, LTA4H, HLA-B, ANXA4, NPEPL1, ATP5MG, KRT5, CCDC92, BSCL2, TAX1BP3, IGFBP6, AOPEP, CD14, CES1, SPATA20,
TIGAR, ELP5, PNMA1, DDB2, DBI, SRC, COX7B, COX6A1, ZNF195, STEAP3, HS3ST1, BEX3, ATP6V0E1, CSAD, BCL3, NRIP3, TOB1, CCDC90B, NMB, RNF11, WDR45, TRIM29, GOLGA8A, PLEKHJ1, SCPEP1,
HDAC1, TNFRSF10B, MMP12, AHNAK2, G0S2, ANXA5, NGRN, BTG2, UCHL1, HTATIP2, MRFAP1L1, CSTA, KRT7, FBXO3, CLN5, NDUFB1, TRAPPC4, NAT1, STAT4, POLR2L, HOXC6, APOL1, BAX, HERC5, IER5,
TP63, PFDN4, ARMCX6, ITGA3, COPS8, RAB9A, GPC1, INA, HLA-C, CDKN1A, SESN1, ARPC5L, SAT1, ABCB6, ZNF302, KCTD12, FAS, S100A2, TSPAN31, RPS6KA1, SERPINF1, CYP26B1, RADX, TP53I3, SDHD,
UBE2D1, TCTA, MXRA5, PIGG, MKNK2, GABARAPL1, AMIGO2, AIM2, CCL5, KRT14, LGMN, MAFB, RSRP1, GDE1, NEFH, CCL8, SGCB, OFD1, EMP3, ZNF45, NINJ1, MDFIC, PLS3, F8, ADO,
ATF3, RPS27L, HLA-DOB, TRIAP1, ALDH5A1, TAF10, RNF7, IMPA1, PRR7, WASHC3, UQCR11, UQCRQ, GABRE, ZNF32, COX6B1, NXT2, GTF2H5

Down-regulated or lower (245):
ZHX2, TACC2, KCNK3, L1TD1, CAPN6, CHMP6, SASH1, FDFT1, FBXL7, DNAJB1, TCF12, MYO10, ELOVL6, TLK1, CIAO3, DYRK1A, CD55, BCL7A, JARID2, PLK1, TCL1A, GNE, NAV2, RGS5, SMARCC1,
MYC, SOBP, MTA1, POU2AF1, CCNB2, DOCK4, TFAP2C, ZBTB16, CHN2, GATA6, LRIG1, PLN, KAZN, HMGCS1, HEPH, AGO2, TMEM97, PFKFB3, TRAF5, DENND5A, NCALD, EPYC, B4GALT5, SERPINA3, SERINC5,
MGAM, NEDD9, MAN2A1, DNAJA3, GREM1, SPINK4, ELANE, JCHAIN, KHDRBS3, RBPMS, CLDN3, ANK2, ITGA6, PTPRD, BAZ2B, AMD1, IRS2, LYZ, DLK1, CIT, MAP2K5, MICAL2, MYH10, ELOVL5, INHBA,
QPRT, PHF3, XYLT1, SMAD1, FOLR1, PDE2A, RCAN1, HSD11B2, NFE2, PLA2G2A, PXDN, CNN3, GABPB1, CDC20, MCM5, PACSIN2, AUTS2, TNC, DHCR7, TIMM9, VPREB3, EGFR, BAALC, ZEB1, HPCAL1,
PDGFRA, CUX1, FAM107A, HMGB2, AGAP1, INSIG1, OLFM4, VRK1, HERPUD1, TPPP3, LPAR1, GMDS, CLIC4, TBL1XR1, EZR, EIF2AK3, APOD, ACTG2, RAB20, PITPNC1, RAPGEF5, ARID4B, AXIN1, GAB2, FGL2,
AMDHD2, MYO1D, HAT1, UPF2, KANK1, PLPP3, NF1, IGLL1, MAOB, AKAP12, EIF4EBP1, ENPP2, ERG, PYCR1, SLC24A3, NCK2, PLCB1, GNAQ, DDIT4, NRGN, ASNS, IGFBP5, CDK18, PRUNE2, SERPINA5,
LRRC8D, FNDC3B, SLC7A1, ANKS1A, SIPA1L1, EIF5A, TBL1X, HMGCR, PHACTR2, LAMA4, MAP1A, INPP5A, MGLL, CEP350, TCF4, LEF1, PLXNA2, SFRP1, NFASC, WAC, BBOX1, PIK3CB, KLF9, CD200, LPP,
IDI1, CD19, MAP3K4, FASN, MBNL2, LTF, GNB1, JMJD6, MAP7, POLE2, NARS2, FOXJ3, MACF1, TCF7L2, TLK2, PRSS3, TRIB3, MUC2, ATP9A, COL9A3, MRTFB, MELK, PIGR, TNFSF4, ATP2C2,
TFF3, ABL1, VEGFA, CRISP3, HK2, SCRG1, MTHFD2, ST6GALNAC5, JAM3, RGS1, NFIL3, PDZRN3, XBP1, PROM1, DDX10, CA2, KLF6, DAB2, HILPDA, ARHGEF2, MEP1A, ZMIZ1, NPC1, CSRP1, TCF21,
USP25, PHGDH, KIF1B, KIF15, SETD5, FABP7, GRIA2, CREB3L2, FOXG1, CCNA2, RMND1, STK24, EDN3, S100P, VCAM1, CDK19, MEIS2, RGS4, GRB10, RYBP

Gene set: SIB-1893
